Organism: Homo sapiens
Source: Harmonizome dataset Sci-Plex Drug Perturbation Signatures
Set type: drug perturbation
Association: gene-drug perturbation associations by differential expression of gene following drug perturbation
Measurement: gene expression by RNA-seq

Increased expression (500):
STXBP5 MUSK RPL32 PPP1R9B EPB41 HSP90B1 PRRC2C CLASP2 XPO1 CPED1 SCD COMT RAD51B LRIF1 HNRNPU CDC42BPA POTEF SEPTIN6 ENO1 SET ST8SIA6 RPL18 LOC112694756 AGAP1 XRCC5
IGF2BP1 PKP4 FNBP1 IGF2BP3 RPSA RPL13A HMGA1 SCMH1 PPIP5K2 TPI1 P4HA1 FAF1 TNRC6A GAB2 MGAT5 GNAQ BCL2L13 SERBP1 HADHA GAPDH MDN1 CNOT10 TLN1 BTBD9 STAT5B
PARD3B NCOA6 JARID2 NF1 SRSF11 SETD2 FER PLEKHA5 SMARCC1 NKTR BRD4 TM9SF4 RPL3 CALR ACACA AIG1 XKR3 CHCHD3 ZKSCAN1 CANX NSMCE2 HBG1 LYPLA1 BABAM2 ATP2A3
DHCR7 CD81 ZZZ3 QSER1 MRPL13 EIF3A SAMD4B SLC25A37 GMPR SOS1 EEF1A1 FLNA PRAME MICAL2 NR3C1 MTDH IGF2BP2 SLC20A1 EML4 COX5A PCSK6 INTS9 MAU2 SFTPA2 ACTG1
DSTYK SND1 PRPF40A UBA52 RBM19 COP1 CNST VCP SCG3 THRAP3 CHPT1 RPLP2 SLC25A12 PHF21A VRK2 PPIB ACTN4 ANKRD17 NUP155 DCAF7 CEP290 GTF3C1 RRM1 TMEM120B GALNT10
ABO CALCOCO2 ZRANB3 DDX6 BLTP2 SLC38A1 SLTM LBR PIK3CB PGK1 FASN ITGB3BP LPIN1 RORA KDM4C PHACTR2 FAM117A COX4I1 ANAPC1 LYZ FAM78A HBG2 ESYT2 ZNF638 RPL28
CEP95 CMC4 ATM CHD8 SCLT1 YME1L1 BICD1 PMEPA1 SYCP2L RPS3 IGFBP4 CDK5RAP2 NCLN PLD3 RPLP0 SORCS1 QRSL1 GANAB DSG2 RBMX TMEM131L PRELID2 SNRNP200 CLNS1A RBL1
MAP4 EHBP1 APLP2 KDM4B CBFA2T3 POC5 TTC28 ATG7 OXSR1 LCOR NDUFB9 FNBP4 DCAF6 CFDP1 TMEM131 RAB8B ANAPC16 IL40 DECR1 MAP4K4 PTRH2 RCOR3 RPS20 FTH1 SMARCA2
RPS6 SREBF2 INTS10 ACER3 PHKB FERMT3 TRRAP TEX15 SPC25 CIAO2A MED13L DHX32 ZC3H8 NOC2L PYCR2 HYCC1 CEP83 ICE1 HDGF ARHGEF2 KDM2B VWDE ANK3 PIP4K2B NDUFS5
ATP6V0B PFKFB4 USP54 TRIP12 WRN DLK1 TMPO TOP2B GSPT1 FOXRED1 SPCS3 IL16 NIPBL TTC21B TATDN3 SIRAL2 MED13 NBAS EPG5 GTF2IRD1 NECTIN2 NUDT3 ITGA5 RTF1 USP1
POLK GTSF1 CCDC88A USP49 PUM2 CTSC GEMIN5 PTBP1 ELAVL1 SDC3 KDM3B HMGB1 ZFPM2 FAM13B PPP2R5C TARS1 RPL7A SLC2A3 B2M XPO6 ATP5F1B PRP4K ST6GAL1 ATL2 SRPK1
PFN1 MIDEAS ARRB1 P4HB QPRT UQCRC1 PUM3 SRPRA CCT3 SFMBT2 NLRP1 PMM2 KIF13A ZRANB2 MTG2 RHAG CEP295 FLOT2 ARTN SHPRH RPL11 SLCO2B1 AK1 RNF213 SMIM8
POLR2B ZNF813 NUP62 NONO ADGRE5 PCMT1 ELK4 ARPC3 TOR1AIP1 KMT2A MECR ITSN2 MIPOL1 SACM1L ANGPT1 PIEZO1 ANKRD28 DENND4C RANBP3 ZC3H6 BAZ1B METTL15 ATP6V0E1 TGOLN2 CHD4
TIMM50 CDC5L PSMD5 PTP4A2 BRWD3 BRI3BP SNW1 COCH TOM1L2 DYNC2I1 RPL37A LRRFIP1 MYO18A ATP5F1E RPL35A RNASE1 BLM MRTO4 HSP90AB1 ARID1A PCBD2 EEIG2 NDUFV3 PITPNB RNF138
MTRFR CLTCL1 COQ9 CLIP1 DYM SSBP1 KAZN PSMD1 AQR DNAH14 DYRK1A TTC1 ZNF395 ZNF146 HSPA8 ANXA2 NFE2L1 HIC2 RBBP8 SPOP ANKRD23 SLC29A2 LCP2 RBM17 HIPK2
ATP5F1A FXYD5 LARS1 EIF6 CCT7 MAPK14 TMEM164 CCM2 DOCK9 RBM15 TRIM56 RPS28 SLC23A1 ARHGAP6 MAPKAPK2 YY1 EXOC6 MACF1 MPZ COPG2 EPS15L1 CLSPN ADIPOR2 KDM1B ANXA11
VPS54 FTL DBF4 PPP1CA RNF111 UBB SLC2A13 RPN2 PHIP EFCAB14 CALU TMEM117 SRRM2 SORBS1 NAP1L4 TCF20 RCSD1 SWI5 AFMID MOK CD63 TMED9 ZNF521 ABCA3 TSEN54
PTBP3 PLA2G12A PTPN9 TNFAIP8 DHX37 RRBP1 PARD3 AFG2A PRKACB PI4KA ACD UQCR11 STK24 ST6GALNAC1 HSPG2 GMPS IGF2R HADHB VPS35 MYL4 EEF2K ADAMTS14 HEBP2 MSH2 SLC7A1
CLEC2D APRT JPT1 CYBA SNX9 RNF149 SMARCA4 SSH2 ZHX3 KLHL22 PCSK7 VPS26C RMDN3 RAN KRR1 LMBR1 KIF20B RBBP5 HAUS6 CAPZB NAA25 TBCE NPM1 COPS5 SNRPD3
PRKAR2A SLC25A16 SLC27A2 PARPBP NCAPG SRMS FBXO7 IBTK ARL6IP5 METTL8 TOMM20 CELF2 CORO1C DSCAM WRNIP1 CFAP161 POC1B ACBD6 UNK SNRPA SLC7A5 ZFYVE28 SKAP2 ITPR1 ATP5PD

Decreased expression (500):
PRKCA, SMYD3, ARL15, ZFAND3, FBXL13, VCL, NFAT5, FDPS, USP32, ZMYND8, GSE1, UBE2L3, EIF2B3, SLC39A11, PRKCB, ANK1, ERBIN, AAK1, HS2ST1, SOX6, NUMB, MARCHF3, AGO3, MAN1A1, MAST2,
KNL1, UBE2D2, BIRC6, UBA2, CDC14A, EIF4G3, RNASE3, TNPO3, ARID2, SRSF4, ZFYVE9, KDM6A, CPEB4, RICTOR, CALN1, FBXL20, EXOC4, LIMS1, MBD5, UBE2K, ABL1, SATB2, MARK3, UBE4B, LTBP1,
PHF3, HOMER1, TIAM2, PICALM, PRKAA1, ITFG2, NCOA3, RELN, RTN4, PTK2B, CCDC57, SUPT3H, LMNA, GDI2, UBXN7, MACC1, SAMSN1, ANTXR2, GGNBP2, ALDH1A2, ANO10, ZEB2, GNGT1, GBE1, TNIK,
DENND4A, USP34, RANBP10, NBEAL1, ERI1, SELENOI, TXNRD1, KCMF1, SPPL2A, PARVB, CDC25C, BRAF, PHC3, KPNB1, SUSD1, SMG1, UBR2, CEP128, TPX2, MMS22L, PRDX1, KHDRBS1, ABL2, OLA1, MYO9B,
GABPB1, MACO1, TNPO2, ELOF1, COPA, TNRC6B, LATS1, IARS1, ASPH, EIF2AK3, DARS1, CHST11, MOB1B, CLIC4, CEP192, PTPN7, LTBP4, TOP2A, FOXP1, ZBTB38, RBM14-RBM4, SRPK2, TACC3, PPP6C, PPARD,
ZNF609, GATAD2A, TRPC4AP, AFF1, DHCR24, GABRG3, PIP5K1B, KANSL1, ARID4B, RNGTT, SUGP2, TBL1XR1, FBH1, SCAI, ACTR2, YARS1, MYO18B, ZC3H3, ZC3H4, PRR16, ABCC5, MOB3B, TRIM33, NFYC, TOP1,
CDC27, TTC7A, DST, SLC1A5, CDKAL1, GPC5, TSLIG1, CEP85, DENR, LASP1, ITCH, SLC7A11, FOXO3, SENP5, DTNBP1, ANAPC10, NR2C1, ELF2, ARL8B, FGF13, CD44, UBE3D, FOXK2, PDLIM5, BRIP1,
PRR14L, MAPKAP1, ADAM10, HERC1, GNAI3, PCDH9, KPNA1, USP3, UBE2H, NDC1, TRAPPC12, TLK1, AKAP8L, LIN9, OS9, ARHGAP11B, ATRX, TRIM27, TULP4, PACS1, WDR44, PLCB1, GART, TPM3, MINDY2,
MVD, TPGS2, HECTD4, OXR1, LYN, SENP7, RHOA, LIN28B, CRKL, LCORL, ALG8, SFPQ, NUFIP2, HUWE1, ANXA7, HYCC2, CSE1L, CCNY, SLC38A2, BCLAF1, NOSIP, R3HDM2, SLC71A2, RNF40, RUNX1,
PABPC1, DNASE1, DLGAP4, CENPE, KPNA4, MAP4K3, CDK17, CELF1, ORAI2, NCOR1, ECD, MTHFD1L, PARD6B, GRB10, HNRNPC, POLE2, RPL37, COA1, BCOR, WDR70, UFD1, ZBTB44, CTNNA1, SLC25A33, ETF1,
DHX34, SPATS2, TAF4B, GALK2, MIER1, MEIS2, AHNAK, TUBB, GAPVD1, RNF8, EIF4G2, ARF4, SNX14, SPATS2L, KMT2E, VKORC1L1, TCEA1, ADAM17, ANKRD13C, ATP2B1, EGLN1, CENPK, AHCYL2, RPL30, ARHGAP17,
HNRNPF, PPP6R2, MRTFB, SPIRE1, MAPK8, SRSF2, MAD1L1, RAB6A, SLC25A42, KRIT1, ASXL1, CTR9, FANCA, RFWD3, HCFC1, PPARGC1B, MARK4, LUZP1, CACUL1, ORC3, XXYLT1, CNOT6L, QRICH1, STK38, NQO2,
RIOK3, RPF2, GDNF, FAM193A, ENSA, H4C8, RPS6KC1, TYW1B, GGT7, TGFBR3, FRMD8, SLC38A6, GNPDA1, ZNF217, RUFY2, HSP90AA1, NCKAP1, ECPAS, VRK1, RHOT1, NT5DC3, GFPT1, ABCC4, PHTF1, DLAT,
MYB, STK26, TCERG1, CLSTN1, PPA2, EVL, PRMT7, CDK6, GATAD2B, ZNF326, GATA3, TFRC, STK40, MAPK6, CARD11, ST3GAL2, SLC7A6, SPTB, HDLBP, KAT6A, SMG7, ELL, YBX3, NUP133, RBL2,
XRCC6, INTS6, DNMT3B, RBM41, CAPRIN1, AGPS, PANK3, BPTF, RABGAP1L, SDHAF3, DPP9, AP3B1, HLTF, PTGES3, SPRED1, PPP2R5E, PRKCSH, HBE1, NALF1, SRGAP2, H2AZ2, MBTD1, MPHOSPH10, HBZ, VASP,
E2F3, RAB11A, FASTKD1, CUX1, SNX19, MBNL1, RUSC2, TBC1D22A, PROC, RAD23B, ZNF804B, GLS2, RTN3, RAP1A, SCN9A, TNKS, RPS17, CCDC14, RAB10, TMEM59, MYLIP, LSG1, DIAPH3, ARHGEF3, FUBP1,
HNRNPLL, ARHGAP18, ATP1B3, TOR1AIP2, EIF1, ZC3H13, BLTP3B, LARS2, DNAJC6, APOE, POLH, PAFAH1B1, DEPDC1B, G3BP1, TTC7B, ZDHHC13, AP1S2, DDX46, MAML2, ANKRD52, EFTUD2, PRNP, PREPL, ZFX, TIMP1,
GPHN, TET1, F2RL3, GATD1, NVL, ADNP2, PXDN, PARP6, PPM1D, SPRED2, SSBP2, NOP58, GPHRA, TAF1, RFX2, MED12, STIL, GCLM, NCAM2, PPM1B, RPL22, SFI1, GNAS, HNRNPUL1, NUP214,
TBC1D15, SQLE, GNA12, MAN1A2, SCAF4, NCBP1, FBXL17, GCDH, ZNF407, BZW2, TMEM64, RHBDD2, PELI1, SQSTM1, MCPH1, BICD2, SCAF11, MEF2A, SMURF1, VTA1, RLF, CBFA2T2, DBF4B, TBC1D4, HBP1,
RERE, ZDHHC14, HIVEP3, RAB3GAP1, CCDC47, UCK2, VPS72, PIGG, KDM4A, DHX30, TEAD1, AHDC1, MARCHF6, CEP57, EIF4A2, ASCC2, DCHS2, ATP5F1D, ACSS2, ADCY8, FAM168B, LRRC59, RPRD2, PRRC2A, STMP1

Gene set: K562_Alendronate sodium trihydrate_10nM_24h
Alendronate sodium trihydrate 10nM perturbation in K562 cell line at 24h timepoint (Sci-Plex)
